Gene list: CPC006 SKMEL1 6H-bi 2536-10.0
Species: Homo sapiens
Database: Enrichr library LINCS L1000 Chem Pert
Set type: genes differentially expressed after treatment with a drug or compound
Resource: https://clue.io/

Up-regulated or higher (78):
ABHD5, AKAP13, APOA1, ARHGAP33, ARHGAP35, ASRGL1, ATF7IP, ATP1A1, ATP2A3, BTN2A2, C1QA, C1QB, CACNA1I, CACNB2, CALU, CAMK2B, CAPN6, CASKIN2, CCDC22, CCND2, CENPN, CEP97, CNTNAP2, COCH, CPNE3,
CREBL2, CTSZ, DLGAP2, DPT, DPYSL3, DYRK2, EI24, EN1, FEZ2, GATD3, GNAI3, GTF2E2, H2BC8, HEMK1, HLTF, HNF4G, HSD17B10, IL17RC, INKA2, KDM6A, KRIT1, L1CAM, LAMB4, LIMCH1, MAGEB2,
MAP3K11, MIIP, MOG, NOS3, NOX4, ODR4, OPRM1, P2RY13, P4HA2, PLXND1, PPCDC, PRNP, PRR5, RETREG2, RREB1, SLC26A1, SNHG20, SYNRG, TBPL1, TCP10L3, TFPI, TGFBR2, TIPARP, TMT1A, UBR7,
UCP3, WASHC3, XK

Down-regulated or lower (56):
CD3E, AKR1A1, RFX5, SNX3, MAMLD1, EED, RAB21, ANKRD10, DYRK1B, CWC25, CTNND1, GAPDH, CDK1, NPHP4, CR2, RADX, DCUN1D4, C6orf62, DYRK3, BAZ2A, RBFOX1, GATA3, LHX1, UQCRC2, ACTB,
B4GALT3, CYP3A43, DSG2, CRTAP, HBB, GABRR2, ASPH, GZMB, CACYBP, CYP2A7, APOOL, BATF, ARHGAP33, KCND3, CLEC7A, VCL, ARHGAP32, CEP83, GOSR2, BCR, CASP6, CORIN, EIF5A, DENR, ASCL1,
UGDH, IFNA2, DMAC2L, CPNE6, ATXN7L1, RECK
